Organism: Homo sapiens
Source: Enrichr library LINCS L1000 Chem Pert
Set type: genes differentially expressed after treatment with a drug or compound
Resource: https://clue.io/

Up-regulated or higher (80):
RCAN1, ALCAM, ADGRG1, CTSS, MMP7, GLIPR1, LAMC2, CDC42EP3, ACTG2, ARMCX1, H2BC12, MYL9, CYBB, TNFSF10, DPYSL2, ADD3, FLNB, NXT2, PTGS2, TNFSF13, PTGER4, C2CD5, HACD2, MFAP3L, IGFBP3,
RAB25, PLPP3, F2RL1, CLIP2, PSAP, TOB1, DNAJC15, CYB5R2, FILIP1L, ACTA2, SORL1, GADD45A, SH3BGRL, CD9, LGALS8, LCP1, KRT19, CD81, NEDD9, PDLIM5, CFLAR, GSN, GCH1, CXCL10, CD86,
PAWR, IQGAP1, HOXC6, ANXA3, ITFG1, CA2, TPM1, IGHM, ATP6V0E2, CD36, SCPEP1, MICALL1, ID2, CTSV, ATF3, SORT1, FERMT2, CDH3, STK38L, DST, PROM1, KRT23, ALDH7A1, CYLD, ANK3,
APLP2, PIK3R1, TFAP2B, MYOF, EDN1

Down-regulated or lower (54):
AKR1B10, AKR1C1, AKR1C2, AKR1C3, ALDH3A1, APOE, AURKB, BASP1, BRCA1, CFB, CLEC11A, CPS1, CYP1B1, DDX17, DDX3Y, DHFR, DMBT1, DRAP1, DYNLT1, EIF1AY, ETFB, FADS1, FAH, GALE, GALNT14,
GNL3L, HHEX, IGF1, IGFBP5, IGFBP6, IMPDH2, JADE2, KDM5D, LSM4, MRPL12, NID2, NIPSNAP1, NQO1, NQO2, NTS, OLFM1, PLAGL1, POLR2L, PTP4A1, RAB13, RELN, RFC5, RPS4Y1, RRM2, SLC16A3,
TFPI, TIPARP, TSPAN4, UXT

Gene list: LJP006 MCF10A 24H-linifanib-10
